# LJP005 MDAMB231 24H-trametinib-3.33

Organism: Homo sapiens
Source: Enrichr library LINCS L1000 Chem Pert
Set type: genes differentially expressed after treatment with a drug or compound
Resource: https://clue.io/

Up-regulated or higher (86):
- MMP19 (matrix metallopeptidase 19)
- HMG20B (high mobility group 20B)
- GLS (glutaminase)
- IGFBP3 (insulin like growth factor binding protein 3)
- PRUNE2 (prune homolog 2 with BCH domain)
- CBLB (Cbl proto-oncogene B)
- CTSH (cathepsin H)
- NIPSNAP1 (nipsnap homolog 1)
- SPINT1 (serine peptidase inhibitor, Kunitz type 1)
- TMT1A (thiol methyltransferase 1A)
- RPS6KA2 (ribosomal protein S6 kinase A2)
- ATF3 (activating transcription factor 3)
- CRABP2 (cellular retinoic acid binding protein 2)
- MXRA5 (matrix remodeling associated 5)
- SERPINA1 (serpin family A member 1)
- MBNL2 (muscleblind like splicing regulator 2)
- FOXO3 (forkhead box O3)
- STXBP2 (syntaxin binding protein 2)
- CLIC5 (CLIC family member 5)
- ADA (adenosine deaminase)
- ZFP36 (ZFP36 zinc finger CCCH-type)
- FYN (FYN proto-oncogene, Src family tyrosine kinase)
- BLNK (B cell linker)
- CUX1 (cut like homeobox 1)
- TGFBR3 (transforming growth factor beta receptor 3)
- WFS1 (wolframin ER transmembrane glycoprotein)
- NFKBIA (NFKB inhibitor alpha)
- PBXIP1 (PBX homeobox interacting protein 1)
- FTH1 (ferritin heavy chain 1)
- SULT1A1 (sulfotransferase family 1A member 1)
- CLIC3 (CLIC family member 3)
- CLU (clusterin)
- RARRES2 (retinoic acid receptor responder 2)
- PALLD (palladin, cytoskeletal associated protein)
- FILIP1L (filamin A interacting protein 1 like)
- ASS1 (argininosuccinate synthase 1)
- ITGAV (integrin subunit alpha V)
- RETREG1 (reticulophagy regulator 1)
- ADAM10 (ADAM metallopeptidase domain 10)
- YPEL5 (yippee like 5)
- RGCC (regulator of cell cycle)
- INSR (insulin receptor)
- NEU1 (neuraminidase 1)
- SLC7A11 (solute carrier family 7 member 11)
- WASHC4 (WASH complex subunit 4)
- ALDH2 (aldehyde dehydrogenase 2 family member)
- FADS3 (fatty acid desaturase 3)
- CYP4B1 (cytochrome P450 family 4 subfamily B member 1)
- PXDN (peroxidasin)
- SPON2 (spondin 2)
- FOLR1 (folate receptor alpha)
- FBXO2 (F-box protein 2)
- MATN2 (matrilin 2)
- BAMBI (BMP and activin membrane bound inhibitor)
- MME (membrane metalloendopeptidase)
- MARCHF2 (membrane associated ring-CH-type finger 2)
- PDGFD (platelet derived growth factor D)
- DUSP1 (dual specificity phosphatase 1)
- PLXNC1 (plexin C1)
- SERPINB9 (serpin family B member 9)
- AHNAK (AHNAK nucleoprotein)
- MYL9 (myosin light chain 9)
- RREB1 (ras responsive element binding protein 1)
- DAPK1 (death associated protein kinase 1)
- BLVRA (biliverdin reductase A)
- LDLR (low density lipoprotein receptor)
- CAPN1 (calpain 1)
- CD24 (CD24 molecule)
- ST6GALNAC2 (ST6 N-acetylgalactosaminide alpha-2,6-sialyltransferase 2)
- NUPR1 (nuclear protein 1, transcriptional regulator)
- SLC7A7 (solute carrier family 7 member 7)
- CD55 (CD55 molecule (Cromer blood group))
- IL1R1 (interleukin 1 receptor type 1)
- SERPINF1 (serpin family F member 1)
- IL32 (interleukin 32)
- GRB10 (growth factor receptor bound protein 10)
- NEDD9 (neural precursor cell expressed, developmentally down-regulated 9)
- CRYAB (crystallin alpha B)
- TPP1 (tripeptidyl peptidase 1)
- TOX (thymocyte selection associated high mobility group box)
- ABLIM1 (actin binding LIM protein 1)
- ACKR3 (atypical chemokine receptor 3)
- EZR (ezrin)
- HSPB8 (heat shock protein family B (small) member 8)
- TAGLN (transgelin)
- SCNN1A (sodium channel epithelial 1 subunit alpha)

Down-regulated or lower (89):
IL13RA2 MCM7 MCM10 DUT TMPO DCBLD2 MELK MAD2L1 SH2B3 HES1 MYBL1 TGFBR2 TYMS SFRP1 RRS1 PARP2 AZGP1 RFC3 EREG STC1 CXCL9 MCM6 DONSON HMGA2 CDCA4
PLAU PAICS NT5E PCNA MALL MCM2 CDK1 TRIP13 TFF1 LIG1 RPA2 MMP1 DHFR CENPU STX1A MYC PRIM1 GINS2 MCM5 NCAPG CDC45 ATAD2 DTL HSPH1 DSCC1
PKP1 MYBL2 FOSL1 TOP2A GEM RRM1 ERAP2 MTHFD1 KIF18B NET1 SPRY2 TGFA CCND1 RRM2 GINS1 PLAT RFC2 SUV39H1 ICMT NETO2 RANBP1 PHLDA2 DENND2D MCM3 AP1S2
PHLDA1 YKT6 HMGB2 PLP2 SMC2 STEAP1 FANCI PCLAF MCM4 ZWINT VRK1 BDH1 SHCBP1 FEN1
